Organism: Homo sapiens
Source: CM4AI KOLF21J CRISPRi Gene Perturbation Atlas, Harmonizome

Up-regulated genes (231):
ABCG5, ADAT3, ADCY5, ADH6, AKNAD1, ALOX15, APOA1, APOC4, ASIC3, ASTL, ATG2A, ATP7B, AURKAIP1, BOLA2, BSND, BTC, C11orf91, C19orf73, C1orf141, C2CD4A, C2orf72, C7orf33, C8orf48, CALHM3, CAPN14,
CCER1, CCN6, CCNA1, CD6, CD8A, CD93, CDCA4, CLCF1, CLCNKA, CLEC14A, COL17A1, COL22A1, COL6A3, COL6A5, CORO6, CPA1, CPA2, CSNK2B, CTAG2, CTSE, CTSF, CXCL16, DLD, DNAAF8, DNAJC5B,
DNER, DOK5, DRD5, EBF3, ECM1, EDN1, EHF, ETV3L, FAM151B, FAM153A, FAM228A, FAM81A, FAM90A24, FGF10, FUT3, GART, GBGT1, GFI1, GK3, GNAT3, GOLGA6L10, GP1BB, GPR26, GPR37L1, GPR50,
GRK1, GSTA1, GTPBP2, GUCA1C, GUCY2F, HAMP, HEPN1, HGFAC, HHIPL2, HIGD1C, HIGD2B, HIP1, HMX1, HNRNPA3, HOXB13, HSD17B1, HTR4, IARS1, IFITM5, IL31RA, INSRR, IRF5, IRF8, KAZALD1, KBTBD3,
KCNJ4, KCNJ9, KCNS1, KHDC3L, KLF13, KNG1, LAMTOR1, LCN1, LRRC38, LRRC72, LSMEM1, LTK, MATR3, MCHR2, METTL21C, MISP, MLNR, MORN5, MPL, MRPL15, MRPL32, MS4A1, MS4A5, MYOC, NANOS2,
NHLRC1, NOCT, NOG, NOTCH2NLR, NOX1, NQO2, OIP5, OR13A1, OR1L6, OR51B2, P2RX2, P2RX3, PARP10, PASD1, PAX2, PCDHAC2, PCDHB12, PCDHGA11, PCDHGA12, PLAAT2, PLIN4, PRL, PRSS21, PRSS55, PSG3,
PTGFRN, PTX3, RAPSN, RASGRP3, RAX, REELD1, RESP18, RGPD4, RGS8, RNPS1, RPRD1A, RRAD, RSPH10B, RSPH10B2, RTL10, S100A9, S100G, SAMD5, SBSN, SCEL, SCG2, SCNN1D, SCRT2, SDR9C7, SF3A3,
SF3B3, SFTA2, SFTPA2, SGCA, SIM2, SIX2, SKOR2, SLC17A1, SLC25A31, SLC2A5, SLCO2B1, SLFN14, SLX1A, SNX17, SOX18, SPHK2, SPINK6, SPRR2F, ST6GALNAC2, TAF9B, TBCD, TBX1, TDRD9, TECR, TFAP2A,
TGM4, THRB, TIGIT, TLX2, TMEM126A, TMEM126B, TMEM17, TMEM209, TMEM269, TRIM7, TRIM77, TRO, TSPAN1, TSPAN13, TSPAN32, TTC16, TTC6, TXLNB, UGDH, UPF3B, USP39, VCF1, WFDC9, XRCC3, YIF1B,
ZAP70, ZBTB8B, ZNF655, ZNF668, ZP2, ZPLD1

Silenced gene: PSME2
